Organism: Mus musculus
Source: Enrichr library Drug Perturbations from GEO 2014
Set type: genes differentially expressed after treatment with a drug or compound
Resource: http://www.ncbi.nlm.nih.gov/geo/

Up-regulated or higher (308):
3110056J03Rik, 4833439L19Rik, 5730408K05Rik, AA409749, Abca1, Ackr3, Acly, Actb, Actg1, Adamts1, Adcy6, Adh1, Adipoq, Adipor2, Adissp, Adrb2, Adrm1, Ago2, Agpat5, Ak2, Aldoa, Anxa11, Anxa7, Ap1m1, Apbb2,
Arxes2, Atf4, Atl2, Atp1a1, Atxn2, Bag2, Bag3, Baz1b, Bcl2l1, Bcl2l11, Bnip2, Brox, Btg2, C3, Canx, Capza1, Ccn2, Ccnd2, Cct3, Cd93, Cdc50a, Cdk2ap1, Cdkn2c, Cers2, Ckb,
Clk1, Cltc, Cndp2, Col15a1, Col1a1, Col4a1, Col4a2, Copg1, Crat, Cryab, Csf1, Csnk1a1, Scp2, Ctsb, Cyp2e1, D430019H16Rik, Dab2ip, Dcaf1, Ddhd2, Ddx17, Ddx27, Ddx3x, Ddx6, Dnaaf10, Dnajc3,
Dnm2, Eea1, Efnb3, Egr1, Eif1a, Eif1b, Eif4a1, Eif4g2, Eln, Eprs1, F3, Fabp4, Fam107b, Fgfr1, Fnbp4, Fstl1, Fubp1, G3bp2, Gadd45a, Gbp7, Gga2, Glrx3, Gm10221, GM20351, Gm9892,
Gna13, Gna15, Gnas, Gnl3, Grwd1, Gstz1, Hdgf, Herpud1, Hif1a, Higd1a, Hmgcs1, Hnrnpa0, Hnrnpab, Hnrnpc, Hnrnpk, Hnrnpll, Hoxd4, Hsp90aa1, Hspa4, Hspa8, Hsph1, Huwe1, Ier2, Il17ra, Inpp4a,
Irf2bp1, Isyna1, Itgav, Ivns1abp, Jagn1, Jak2, Kctd12, Kif5b, Klf2, Klf4, Kmt2a, Kmt2e, Kmt5a, Kpna2, Lamc1, Larp1, Ldah, Lifr, Litaf, LOC100504746, Lpgat1, Lpl, Lpp, Lrrc8a, Lsm14a,
Manf, Marcksl1, Mat2a, Matr3, Mbtd1, Med24, Metap1, Mgll, Midn, Morf4l2, Mrap, Mt2, Mtch2, Nab2, Naca, Ncor1, Ncor2, Ndst1, Ndufb7, Neat1, Net1, Nmd3, Nop56, Notch1, Nr2c2ap,
Nt5dc3, Nynrin, Ogn, Orm1, Osbpl5, P4ha2, Pcf11, Pcx, Pdap1, Pdcd6ip, Pfkfb3, Pgd, Pgm2, Pim1, Pim3, Plekha5, Plet1, Plxnd1, Polr2a, Rbp4, Ppan, Ppp1cb, Ppp1r15b, Prap1, Prkaca,
Prmt2ip, Psma3, Psma6, Psmb7, Pth1r, Ptp4a1, Ptpn1, Puf60, Purb, Rab14, Rab5if, Ralgds, Rasd1, Rbbp6, Rbm15, Rbm39, Rcl1, Retn, Rev3l, Rgl3, Rhou, Rnf11, Zfp36, Rnf38, Rrs1,
Sar1b, Sbno1, Cd36, Scd1, Scd2, Scoc, Selenok, Senp3, Set, Sf3b1, Sf3b3, Slc16a1, Slc1a5, Slc25a17, Slc2a3, Slc41a1, Slc66a3, Smad4, Smarcc1, Snhg9, Snrk, Snrnp27, Snx5, Socs1, Socs3,
Son, Sorbs1, Sptssa, Srm, Srrm1, Srsf11, Srsf2, Srsf6, Srsf7, Stat3, Sult1d1, Sun2, Surf4, Synpo, Taldo1, Tardbp, Me1, Tfcp2l1, Tia1, Timm17a, Timm8b, Timm9, Tinagl1, Tmed2, Tmem50b,
Tmem59, Tmppe, Tmsb10, Tnfrsf1a, Tnpo1, Tnxb, Top1, Tpm2, Tram1, Twist2, Ubc, Ube2r2, Ubr5, Ugcg, Uqcrfs1, Uqcrq, Vegfa, Vldlr, Wbp2, Wdr26, Wnk1, Ybx1, Ywhag, Zbtb20, Zc3h3,
Zeb1, Zfand5, Zfhx3, Zfp148, Zfp644, Zfp871, Zfp91, Zranb1

Down-regulated or lower (152):
Aco2 Acta1 Akr1a1 Aplp2 Apoe Arf1 Arl5a Atp5f1a Atp5f1b Atp5f1c Atp5mc1 Bin1 Brk1 Capzb Cavin1 Cbx6 Cd63 Cd82 Chd4 Cnn1 Cnn3 Copa Cox6a1 Crip2 Csrp1
Ctdsp2 Dynll2 Eef1a1 Eef1g Efnb2 Eif3h Eif4b Epn1 Erh Fau Fcgrt Fth1 Ftl1 Gabarap Gapdh Gm12191 Gm12481 GM20031 Gng11 Got2 Gsn Gstm1 Gtf2i H2-Aa H2-K1
H2-L Hba-a2 Hsp90ab1 Hspb1 Inmt Kcnj8 Kdelr2 Krt19 LOC100048552 LOC100505283 Lsp1 Ly6e Mfap2 Mprip Psap Mtmr11 Myh9 Myl12b Myl6 Mylk Ndrg2 Ndufb11 Ndufb3 Nsa2 Numa1
Oaz1-ps Oaz2 Pea15a Plat Ppp1ca Prdx6 Prelid1 Prmt1 Pros1 Rarres2 Rbbp4 Rgs2 Riok3 Rpl10 Rpl10a Rpl12 Rpl13 Rpl18 Rpl19 Rpl22 Rpl22l1 Rpl23 Rpl23a Rpl29 Rpl31
Rpl32 Rpl36a Rpl37 Rpl41 Rpl5 Rpl7 Rpl8 Rplp0 Rplp1 Rplp2 Rps13 Rps15 Rps16-ps2 Rps17 Rps18 Rps19 Rps2 Rps2-ps6 Rps26 Rps28 Rps29 Rps4x Rps5 Rps8 Rpsa
Rtcb Rtn3 S100a11 S100a6 Sec61a1 Sem1 Slc25a1 Slc29a1 Snrpb Snrpd2 Sparcl1 Sprr2a2 Sqstm1 Add1 Tagln Tapbp Tgfbi Tmem59 Tmsb10 Tpi1 Tpm1 Tuba1a Uqcr10 Vkorc1 Vps28
Wfdc2 Ypel3

Gene set: estradiol mus musculus gpl75 gse280 chdir
Study: GSE280
